PKHD1L1
Homo sapiens, Harmonizome dataset LINCS L1000 CMAP CRISPR Knockout Consensus Signatures

polycystic kidney and hepatic disease 1 (autosomal recessive)-like 1.  (NCBI Entrez Gene Database, 93035)

Link: https://ncbi.nlm.nih.gov/gene/93035
Set type: gene perturbation
Association: gene-gene associations by differential expression of gene A following perturbation of gene B
Measurement: gene expression by L1000 assay

Increased expression (250):
POSTN, CPE, EGFL6, MMP2, TMEM176B, AZGP1, ADI1, KRT19, CHP1, FRS2, GAB2, SCGB2A1, GLUL, PELI1, SOX4, SC5D, BCL6, EMP1, DCLK1, TRIB3, NEFM, TCTA, CDK5R1, LTF, CES1,
PCP4, SNAI2, CLDN7, ENPP2, BEX1, NUPR1, INSR, RGCC, EGR2, CBX1, TFF3, CA2, HACD3, MFAP5, BCL2L2, CD55, GPNMB, ARG2, FKBP4, GNA13, CYP1B1, NIT1, THBS2, WFDC2, RYBP,
YES1, STC2, FKBP5, GPC3, ALB, EHHADH, SLBP, ABAT, GSTA1, YWHAH, PXDN, GOLM1, EXOC5, RBPJ, FBN1, HOXB2, RARRES2, PAPSS2, SCD, HP, ACSL1, SELENOP, RTN2, KLF6, PEA15,
RTN3, ETS2, CHI3L1, ORM1, ANOS1, RPS6KA2, CPB1, INHBA, TP53BP2, PNN, FGG, CYP4B1, RAPGEF5, FADS3, HOXB6, ARMCX2, SCGB1D2, EIF6, COL3A1, TAGLN, MEG3, IRAK3, MYO1B, CCNA2, CRABP2,
PLPP3, CALCA, IRS2, RHOBTB3, EIF4G1, ESRP1, ALAS1, TENT4A, F13A1, MECOM, ADIPOR2, CANX, CCL14, ASS1, SOCS1, ZNF281, MET, TENM3, MAP1LC3B, SDC2, GNAS, MYC, CHD7, VSNL1, SLC31A2,
SLIT2, ZNF589, COL11A1, EGR3, YBX3, USP22, TCP1, PMAIP1, NFKBIA, SORBS2, CEMIP, SPINK1, SPINT1, ITPR1, SIRPA, ADAM10, STC1, EPCAM, ABHD3, HIPK3, MRPS30, MFAP2, SFTPC, TMEM176A, RBMS1,
STX4, ANXA11, HYOU1, ALOX5, ARHGAP44, MDM2, EXPH5, MAN2A1, RUNX1T1, BACH2, SFTPB, KRT15, NBPF10, TPD52L1, DLAT, YWHAB, CD37, FGF9, MBD2, CDKN1A, SERTAD2, SELENBP1, STXBP6, LAMA2, GAS1,
DHCR24, P2RX5, ZNF165, TFDP1, RMC1, FOXO1, COL15A1, TNNT1, STIP1, TMSB15A, EMX2, CCL18, PAK1, NFATC3, IFT57, TIMP1, SLC39A6, C4BPB, ANKRD11, MAP3K2, BAG3, RAB1A, CD99, LRRFIP1, SOS1,
STX3, FAR2, ARNT2, NUAK1, CP, CDH1, FGFR2, GTF2I, GRAMD2B, DHRS2, UBE2Q1, PDP1, TLCD3A, CERS2, MAGOH, WNK1, S100A14, TDO2, TPBG, C14orf132, LAMB3, ADAMTS2, MICAL2, SGK1, MEST,
SEC62, IL17RB, LRPAP1, GBA1LP, ANXA3, DAAM2, ADAMTS5, HSPA9, ZNF106, PAFAH1B1, CD52, C4BPA, IL6, ITGAM, DAXX, ST14, TWSG1, C5AR1, TMOD3, DCN, USP34, GASK1B, RBBP8, LGALS3BP, THEMIS2

Decreased expression (250):
JCHAIN, AMIGO2, BAMBI, NFKBIE, IL7R, LGALS1, PTCH1, SRC, TPM2, CHMP4A, LGALS13, CXCL14, ABCG2, NVL, AKR1B10, LBH, KYNU, RPP40, NSL1, NNMT, TENT5C, NKG7, TXNDC9, CCL5, HERC5,
TMEM38B, HBD, PRKCQ, GZMA, LAGE3, PBX1, CAMK2N1, IGFBP4, TNFRSF17, AXL, PRF1, SLC26A2, BCHE, LGALS3, BPHL, CSGALNACT1, SRGN, GZMK, KLRK1, CYBA, TMEM106B, ADGRG6, KRT81, GPX1, PKIG,
CST3, SLC16A4, SERPINB6, TSPAN13, CRIP2, SCAND1, LDOC1, DES, HERC6, AGRN, DNAJC12, HOPX, HBB, SSR4, NXT1, CTSW, KLRB1, GNG11, COL4A5, NDUFB7, NES, ICAM2, IL2RG, RLIG1, RCAN1,
AGA, COL4A6, CNPY3, ALAS2, GYPC, CBR3, ADH5, S100P, DEGS1, NR0B1, ADA, COMMD8, FEZ2, TSNAX, GINS1, TCF7, NOC3L, TNS3, BMI1, PTGER2, CNIH4, PDE4D, TKTL1, SPINK2, SCO2,
ABCC3, VAMP8, MMD, NEK2, SMAD6, PTPA, PRR5, AHSP, PPBP, TRIB2, PRIM1, LAMC1, TRIM14, BBLN, TGFB1I1, FGFR3, CD320, DERA, DET1, SIVA1, PMEPA1, CD48, SLC25A37, MATN2, ECI2,
CASP1, ADSL, MANSC1, SLC2A4RG, COPS7A, PLAT, SKIC8, SCRG1, CST7, PLN, IFI44L, DHRS3, ZBTB20, PROM1, PMS2P5, SURF1, MYBL1, FOXF1, ATP5MC2, SMAD3, PRPF4, LACTB2, ATRAID, PLK1, HILPDA,
SDHAF3, RB1, ABCB1, PSMD10, RPS5, DUSP5, HSD17B8, ZNF160, COMMD3, TBX3, CDH2, CDKN1B, BANF1, SIRT5, FAM162A, ERI2, TSEN2, TRIM16, SLC5A6, H2AC6, NOSIP, CD2, JUP, KRT10, UFSP2,
OGFOD3, RPA3, CRIP1, EPHB2, GTSE1, SORBS1, KAT2B, MPHOSPH9, RGS2, NXT2, APOC2, LAPTM4B, PDZK1IP1, GZMB, FJX1, CROT, DHRS11, TMEM160, GPX2, MYCL, ISOC1, SELENOW, CHRDL1, HLTF, AKR7A2,
GZMH, SLC4A1, TSLIG3A, SLC3A1, TMX4, SNCA, NANOG, ELOVL6, S100A7, CD3D, KLHL23, HAUS2, FBXO28, ZBTB38, LST1, LAMP5, GBA3, ALDH3A1, MRPS11, CCR2, NUP37, TMED3, DLGAP5, NDUFA7, PTPRCAP,
TMOD1, FANCL, ACTR6, NIBAN1, THYN1, ANGEL2, MCUR1, CD96, GALNT7, SLC4A4, ZNF544, LYPLA1, CYP24A1, APOBEC3B, PTGES, ABHD17A, SFRP1, CRIPT, DLEU1, GLDC, VWA8, NQO1, FIS1, RHOBTB1, PWP1
